Organism: Homo sapiens
Source: Harmonizome dataset CMAP Signatures of Differentially Expressed Genes for Small Molecules
Set type: small molecule perturbation
Association: gene-small molecule associations by differential expression of gene following small molecule perturbation
Measurement: gene expression by microarray

Increased expression (97):
AKAP11, AKT3, ALDH4A1, ANGPTL2, ANKRD6, ATP6V1B1, ATP9B, B3GNT3, BAZ1B, BORCS6, C8ORF60, CA4, CACNA2D1, CD79A, CEACAM5, CEP41, COPG2IT1, DLX2, DMC1, DUSP2, EFR3B, ELL, ELN, ELOVL5, FCAR,
FCER1G, FGF6, FOXG1, FRAS1, FSCN1, GAP43, GPR135, HLCS, IL6R, IQSEC2, KCNJ5, KLK1, LARP7, LDLRAD4, LILRA6, LLPH, LRRC75B, LSM4, MACROH2A1, MANBA, MAP2K7, MPPE1, MTA1, NCR2, NELL2,
NPY2R, NPY6RP, NR2F1, NUDT7, OGFR, PARP16, PARVB, PCDHGB5, PDAP1, PDE3B, PDHA2, PHTF2, PLCL2, PLEKHF1, PPP1R14D, PTPRU, RELB, RGS12, RPL10, RPLP2, SAG, SAV1, SCAI, SEMA6D, SFTPC,
SH3BP2, SLC17A7, SLC26A3, SPTAN1, SPX, SRD5A3, SYMPK, SYNJ2, SZRD1, TAF13, TAS2R10, TBX6, TENM1, TMEM53, TRMO, TTLL4, UTRN, VLDLR, WDR59, WIPF1, XYLB, ZNF76

Decreased expression (100):
CLCN5, BMP4, DOC2A, NPM3, FKBP10, FOXRED2, ALOX12P2, SLC25A22, H4C4, FER, GALT, USP36, TMEM184C, CD302, P3H4, POLL, ODF2, SGTA, SLC12A8, PIP4K2B, ERMAP, MATK, GEMIN8, IPO13, RNF146,
CTDNEP1, IPO8, SOX3, PYCR1, TRIM25, PITPNM1, TMC7, BIRC7, TAF4B, TIMM50, IL17RA, DYSF, TPCN1, STK16, CCZ1B, LY6G6C, ZNF446, MBOAT2, ATF3, ROM1, PHEX, FMOD, VGF, HLA-J, ZNF254,
EHMT1, NBEAL2, HOXC10, KLHL25, FBXL6, CCP110, LRP3, PLEKHB1, NEO1, SPINK5, FPGS, TAF15, SOX12, DGKE, CSTA, LIG4, TNFRSF14, GID4, ZDHHC14, CPAP, C14orf93, PTPRE, LINC00115, STAG3L4, ZNF324,
ZNF280D, PADI1, MFAP2, VAV1, KLHL26, MICAL1, ADGRE5, ARRB1, PLEKHG6, ST3GAL5, RIGI, LRRC49, RAC3, SLC4A8, NSMF, SYT17, H3C2, CEP97, CYP17A1, ZNF34, LINS1, LRRC42, KAZALD1, LAMB1, CDK3

Gene list: mimosine-2638
